Cervical Lipopolysaccharide-Mediated Preterm Birth GSE98545 2
Mus musculus, Enrichr library RNAseq Automatic GEO Signatures Mouse

Study: GSE98545
Set type: genes differentially expressed between conditions of a GEO RNA-seq study

Up-regulated or higher (250):
1600014C10Rik, 2410024N13Rik, 3830403N18Rik, 4930447C04Rik, 4933411K16Rik, a, Aard, AC109138.1, Acta2, Actg2, Adam32, Adh1, Adh6-ps1, Aldh1b1, Alms1-ps2, Alox12e, Angptl4, Ank1, Ankrd33b, Ano6, Antxrl, Apol11b, Batf, Bbox1, BC064078,
Best2, Bglap3, Btbd16, C1qtnf3, Ca14, Carns1, Casq2, Catsperg2, Ccdc18, Ccdc88b, Ccl20, Ccl28, Ccl6, Cd59a, Cdkl1, Cfap300, Cfi, Chchd7, Chi3l1, Cimip4, Cish, Cited4, Ckm, Clca3a1, Cndp1,
Cnn1, Coro2a, Crtac1, Ctsh, Cxcl1, Cyb5a, Cyba, Cyp11b1, Dbndd2, Dnajb13, Eci2, Ecscr, Eif3j1, Eola1, Ermard, Etfrf1, Fam107a, Fam169a, Fancc, Fblim1, Fcgr4, Fdx2, Fndc5, Foxs1, Gata6,
Gbp2, Glra3, Gm10288, Gm10662, Gm12928, Gm14542, Gm16011, Gm29427, Gm3755, Gm44954, Gm4724, Gm5177, Gm5891, Gm8439, Gm8797, Gm8893, Gucy2f, Gvin2, Gypa, Hacd1, Herpud1, Hoga1, Homez, Icam1, Ifi204,
Ifne, Ifngr2, Ift25, Igf2bp2, Iho1, Il17c, Il36a, Insrr, Itga5, Itih4, Jmjd7, Kcne3, Kcne4, Kcnj11, Klhl14, Klk1b21, Klk1b22, Ldaf1, Lgmn, Lpgat1, Lrp2, Lyve1, Marchf2, Mb, Med9,
Mfsd6l, Mgat4b, Mgst1, Mpc1-ps, Mri1, Ms4a4a, Ms4a6d, Msln, Msrb3, Mt1, Mt2, Mtrnr2l7, Myl9, Myrf, Naaladl2, Naip5, Ncf2, Ndufa1, Neu1, Nfkbil1, Nod2, Nox1, Noxo1, Nppa, Nrtn,
Nsa2, Optc, Or6z1, Pdcd1, Pdk4, Pfdn5, Pigp, Pira1, Pla2g4b, Pla2g5, Plac9, Plekhf1, Plet1, Plppr1, Polr3gl, Ppil6, Prdm16, Prdm6, Prr18, Prrg1, Prss41, Ptx3, Pzp2, Qng1, Rab11fip2,
Reep2, Rnaset2a, Rnf128, RP24-560O24.2, Rp9, Rpl14, Rpl15, Rpl31, Rpl36a, Rps2-ps13, Rps2-ps5, Rps23-ps1, Rps3a1, Rras, Rsl1, Ryr3, Samd13, Scmh1, Selenos, Selenow, Sema3e, Serpina1a, Serpina1b, Serpina1c, Serpina1d,
Siral2, Slc18a1, Slc22a13b, Slc25a20, Slc25a4, Slc28a3, Slc2a12, Slc2a4, Slc34a2, Slc7a11, Smlr1, Smpd3, Sp110-ps2, Stbd1, Syt6, Tagln, Tceal3, Tex15, Tiparp, Tmem158, Tmem181b-ps, Tnfaip8l1, Tnfrsf8, Tnip3, Tnnt3,
Tox2, Tpcn2, Tpm2, Trib2, Trpm3, Tyw5, Upk1b, Usp17lc, Vtcn1, Vwa3b, Wfdc17, Wfdc6b, Xlr3b, Zfp14, Zfp268, Zfp429, Zfp455, Zfp738, Zfp811, Zfp874a, Zfp950, Zfp984, Zim1, Zkscan4, Znf41-ps

Down-regulated or lower (250):
2900026A02Rik, 4933427G23Rik, 5830417I10Rik, A2m, Abca7, Abtb3, Acaca, Acly, Acss2, Actl6a, Adamts3, Ahcyl, AIM1, Aldh1l1, Alg3, Alg8, Alx4, Amd-ps3, Art2a, Aunip, Bard1, BC147527, Bhmt2, Brca1, Cad,
Camsap3, Cbl, Cbx2, Cd109, Cdc45, Cdc6, Ceacam2, Cftr, Chaf1a, Clspn, Cluh, Cntnap1, Col6a4, Cracd, Ctse, D730001G18RIK, Dcaf7, Dctd, Dhx37, Dipk1c, Dlx2, Dnajb3, Dnmt1, Dsn1, Dusp10,
Dusp9, E2f8, Egr1, Elovl6, Epha1, Esm1, Exo1, Exoc4, Fasn, Fat1, Fat2, Fbl-ps2, Fbp2, Fntb, Fosb, Frmd6, Fscn1, Gabrb2, Gart, Gdnf, Gls2, Gm11868, Gm12435, Gm13835, Gm14288,
Gm14682, Gm15784, Gm2606, Gm37240, Gm45234, Gm4654, Gm4779, Gm4849, Gm5641, Gm7468, Gm9755, Grem2, Grid2ip, Gtf3c1, Gvin1, H2ac13, H4c9, Heatr1, Hells, Hmga1, Hmgb1-ps8, Hs6st2, Hspa1a, Hspa1b, Hspbp1,
Hsph1, Htt, Idi2, Igf2r, Igha, Ighv6-3, Ighv8-8, Igkc, Igkv1-117, Igkv16-104, Igkv4-61, Igkv6-17, Inka2, Ints1, Ints3, Irx1, Itgb7, Jchain, Kcnj15, Klf5, Klrb1a, Kntc1, Kpna2, Lbh, Ldlr,
Ldlrad3, Lgals7, Lig1, Lmnb1, Lrr1, Mapk10, Mbnl3, Mcm10, Mcm2, Mcm3, Mcm4, Mcm5, Mcm6, Mms22l, Mrgprb1, Mrgprb2, Mthfd1, Mthfd1l, Mtmr4, Mucl3, Mybbp1a, Myh10, Myh9, Myo10, Nbeal2,
Ncapg2, Ncoa4-ps, Ndc1, Nectin1, Nes, Nol6, Nolc1, Nomo1, Notch2, Notch3, Ntrk2, Nup107, Nup160, Nup188, Nup205, Nyap2, Or8c15, Osr1, P4ha1, Pclo, Pcna-ps2, Pelp1, Pfas, Phgdh, Polr1a,
Pom121, Mbp, Prmt3, Prpf8, Psenen-ps, Ptp4a3, Pwp2, Rangap1, Rasgef1c, Rasgrf2, Raver1, Rcc2, Recql4, Rfx2, Rnase12, Rnf212, RP24-459A4.4, RP24-462N24.2, Rpa1, Rps10-ps2, Rspo4, Rtl4, Ruvbl2, Sack1f, Sema3a,
Sema3d, Sf3a2, Sf3b4, Sh3rf3, Sipa1l3, Sirpb1c, Slc20a1, Slc29a4, Slc6a12, Slc7a1, Smarca4, Smarcb1, Sorcs1, Sorcs2, Sorl1, Sox21, Srebf1, Srebf2, Srm, Stard4, Stk38l, Susd4, Thada, Tiam1, Timm8a1,
Tmem131, Tmem131l, Topbp1, Tpsb2, Trbc1, Tspan9, Ttc27, Ubap2, Ubash3a, Uhrf1, Usp43, Utp15, Utp20, Vangl2, Vcp-rs, Blm, Vps8, Vwa5b1, Whrn, Wiz, Xpo5, Zfp335, Zfp750, Zmiz2, Sp2
